Organism: Homo sapiens
Source: Enrichr library LINCS L1000 Chem Pert
Set type: genes differentially expressed after treatment with a drug or compound
Resource: https://clue.io/

Up-regulated or higher (72):
- GTF2H3 (general transcription factor IIH subunit 3)
- CLU (clusterin)
- HIGD2A (HIG1 hypoxia inducible domain family member 2A)
- EBP (EBP cholestenol delta-isomerase)
- CEP68 (centrosomal protein 68)
- MIA2 (MIA SH3 domain ER export factor 2)
- HIGD1B (HIG1 hypoxia inducible domain family member 1B)
- CBLL1 (Cbl proto-oncogene like 1)
- COPS7B (COP9 signalosome subunit 7B)
- CLN5 (CLN5 lysosomal BMP synthase)
- COL1A1 (collagen type I alpha 1 chain)
- NCK2 (NCK adaptor protein 2)
- EI24 (EI24 autophagy associated transmembrane protein)
- DCAF11 (DDB1 and CUL4 associated factor 11)
- CYP1A2 (cytochrome P450 family 1 subfamily A member 2)
- TLCD3A (TLC domain containing 3A)
- DTNA (dystrobrevin alpha)
- HNRNPH2 (heterogeneous nuclear ribonucleoprotein H2)
- CCDC59 (coiled-coil domain containing 59)
- CCND2 (cyclin D2)
- COPZ2 (coat protein complex I subunit zeta 2)
- NOTCH1 (notch receptor 1)
- BIRC2 (baculoviral IAP repeat containing 2)
- CUL5 (cullin 5)
- GPER1 (G protein-coupled estrogen receptor 1)
- PRCP (prolylcarboxypeptidase)
- PRKCI (protein kinase C iota)
- PXMP2 (peroxisomal membrane protein 2)
- AK2 (adenylate kinase 2)
- PKP3 (plakophilin 3)
- HK1 (hexokinase 1)
- CD300A (CD300a molecule)
- ODR4 (odr-4 GPCR localization factor homolog)
- CALU (calumenin)
- ARID5B (AT-rich interaction domain 5B)
- ENSA (endosulfine alpha)
- ADCY9 (adenylate cyclase 9)
- RAD50 (RAD50 double strand break repair protein)
- CCKBR (cholecystokinin B receptor)
- CYTH1 (cytohesin 1)
- CLEC4A (C-type lectin domain family 4 member A)
- KLHL26 (kelch like family member 26)
- CD3E (CD3 epsilon subunit of T-cell receptor complex)
- FXN (frataxin)
- CCNA2 (cyclin A2)
- KDM6A (lysine demethylase 6A)
- ADAMTS7 (ADAM metallopeptidase with thrombospondin type 1 motif 7)
- NPHP4 (nephrocystin 4)
- EHMT1 (euchromatic histone lysine methyltransferase 1)
- C6orf120 (chromosome 6 open reading frame 120)
- DENR (density regulated re-initiation and release factor)
- CAPN10 (calpain 10)
- CARMIL1 (capping protein regulator and myosin 1 linker 1)
- CCL5 (C-C motif chemokine ligand 5)
- HCCS (holocytochrome c synthase)
- ADCYAP1 (adenylate cyclase activating polypeptide 1)
- CFH (complement factor H)
- DPYSL4 (dihydropyrimidinase like 4)
- GABBR2 (gamma-aminobutyric acid type B receptor subunit 2)
- GSTZ1 (glutathione S-transferase zeta 1)
- CLTA (clathrin light chain A)
- TAF1A (TATA-box binding protein associated factor, RNA polymerase I subunit A)
- PNP (purine nucleoside phosphorylase)
- COPS8 (COP9 signalosome subunit 8)
- CRYZ (crystallin zeta)
- PROS1 (protein S)
- SNX6 (sorting nexin 6)
- SMNDC1 (survival motor neuron domain containing 1)
- PAGR1 (PAXIP1 associated glutamate rich protein 1)
- EIF1AX (eukaryotic translation initiation factor 1A X-linked)
- LOXL1 (lysyl oxidase like 1)
- SASH3 (SAM and SH3 domain containing 3)

Down-regulated or lower (53):
ATP6V1D, SESN1, HLA-DRB6, DPP6, GPX7, FNBP1, ICAM1, CD320, PTPN13, ABCF1, PRC1, BRCA2, ALOX12, CST5, ATG12, CDK6, GOLGB1, CYLD, GTPBP10, AMD1, GABRQ, GABBR1, KLHL21, EDRF1, ARL1,
ADAMTS8, GFRA2, CLASP2, RAI14, ASGR2, ARF6, PPID, APOC4, ALOX12B, BSPRY, ACRV1, LYN, FKBP4, ANO10, TIMM9, DDR1, CLPTM1, CWH43, CDK17, BCL2, CCND3, LAMA3, CHI3L1, AIP, FOLH1,
PNKP, POLD4, PPIB

Gene set: CPC014 MCF7 6H-BRD-U25771771-10.0
